Organism: Homo sapiens
Source: Enrichr library LINCS L1000 Chem Pert Consensus Sigs
Set type: genes differentially expressed after treatment with a drug or compound
Resource: https://maayanlab.cloud/sigcom-lincs/#/Download

Up-regulated or higher (239):
ABCG2, ABHD4, ACAN, ACKR3, ACOT13, ADA2, ADM, AKR1B1, AKR1C1, AKR1C2, AKR7A3, AMDHD2, APOC1, ARC, ARHGEF2, ASNS, ASS1, ATF3, ATF4, ATP2B1, AVPI1, BAG3, BLVRB, BMP6, BNIP3,
BNIP3L, BTG1, C1QA, C1QB, CAST, CBLB, CBS, CD163, CD48, CD52, CD55, CDK5RAP3, CDKN1A, CEBPB, CEBPG, CHAC1, CHI3L2, CHIC2, CLEC7A, CLGN, CLIC4, COL2A1, COL9A2, CRISPLD2, CSRP1,
CTH, CTSL, CXCL8, CYB5R1, DDIT3, DDIT4, DHCR7, DLK1, DNAJB1, DNAJB2, DNAJB4, DNAJB9, DOK5, DUSP2, DYSF, EDN3, EFNB2, EGR1, EIF1AY, EIF4EBP1, ENPP1, ERP44, EVI2A, FBN2, FOLR1,
FOSB, FOSL2, FOXO3, FST, FTH1, FXR1, FZD10, GAB2, GADD45A, GAS6, GCLM, GDF15, GMFG, GTPBP2, HERPUD1, HK2, HMOX1, HSPA1A, HSPA5, HSPA6, HSPA8, HSPH1, HTATIP2, ICAM2, IER5,
IFI27, IFRD1, IFRD2, IL10RA, IL11, IL6, INHBA, INSIG1, ISG20, ITM2A, JMJD6, JUN, KCNJ2, KDM3A, KDM5D, KDM7A, KLF4, KLF6, KLHL21, KLHL24, LARP6, LCK, MAP1LC3B, MAP7, MAST4,
MDK, ME1, MICAL2, MMP3, MS4A6A, MSLN, MT1F, MT1M, MTHFD2, MXI1, MZB1, N4BP2L2, NAMPT, NDRG1, NEBL, NEU1, NFIL3, NID2, NMRK1, NOP53, NPC1, NQO2, NR4A1, NRCAM, NTRK2,
NUPR1, ODC1, ODR4, OSER1, P4HA2, PAN2, PCDH9, PCK2, PCSK1, PDE4DIP, PDLIM4, PELI1, PER1, PGGHG, PHGDH, PIR, PLD3, PLPP3, PMAIP1, PNKP, PPP1R15A, PRDX6, PSAP, PTN, PTP4A1,
PTX3, RABAC1, RABGAP1L, RGCC, RGS10, RPS6KA2, RRAGD, RTCA, S100P, SAT1, SCD, SEL1L3, SERPINA1, SERPINH1, SERTAD2, SFN, SHMT2, SIK1, SLC16A6, SLC2A3, SLC3A2, SLC48A1, SLC7A1, SLC7A11, SLC7A5,
SLC7A7, SNAI2, SQSTM1, STC1, STC2, TALDO1, TENT5A, TENT5C, TGFBI, TMEM176A, TMEM176B, TMEM268, TNFAIP3, TOX, TRIB3, TRIP6, TSC22D3, TSPYL2, TXNIP, TXNRD1, TYMP, UBE2B, UFM1, UGDH, UPP1,
VAMP1, VEGFA, VSIG4, WBP2, WDR45, WIPI1, WNT5B, WSB1, XBP1, XPOT, YPEL5, ZFAND1, ZFP36, ZNF589

Down-regulated or lower (249):
PDHB, CBR4, PPL, ACSL5, IFIH1, TLE1, TF, BCHE, MARCKSL1, AURKA, BIRC5, CDCA3, JADE2, FGA, TFCP2, GCA, DKK1, FASTKD5, S100A8, ATRN, CDC123, CD93, MGAT2, FGG, KRT15,
UPK1B, ADGRG6, SPINK1, ICMT, TMEM164, CDC20, MEIS1, FGB, FEN1, TPX2, TCFL5, HOPX, SUPV3L1, TSPAN12, APMAP, LMNB1, KIF4A, DNAJA3, NKG7, CPD, RNF128, UBE2N, ALB, ST6GAL1, TNS3,
DNAAF2, CST6, S100A7, SP3, RAB5C, EFR3A, LBP, C7, CRYM, IL1RN, DEPDC1, CXCL14, CRIP2, CRYBG1, GUCY1A1, BAZ1A, GALNT14, KANK2, KRT10, CHD9, KDM3B, SORBS1, INPP5A, HPGD, PADI3,
SCNN1A, CCND1, SCEL, MMP7, CNP, MXRA5, NOP16, MRPS28, TMX4, PRKAR2B, ESRP2, MN1, NR2F1, SUB1, CENPF, DLGAP5, PRKD3, IL7, NUAK1, SEPHS1, IMP3, TGFBR2, CDK1, FLT3, CCNA2,
PIP4K2B, CDCA8, APOD, TMEM45A, IL33, CP, LAMP5, KIF5C, F2R, PLIN1, ATP6V0E2, CST7, LMO2, HJURP, PLK1, FCER1A, ARL5A, TRIM14, GTF2I, S100A9, MTCL1, TUBB4B, FERMT1, TOP2A, MMD,
ASRGL1, TSPAN13, TGFBR3, UBE2E3, RACGAP1, NDC80, ANKRD46, POLE2, HP, RPS6KA3, B4GAT1, VCAN, B3GNT2, LSM1, C3, MCM6, CDH2, TXNDC9, UBE2C, SDC2, STARD7, ADO, IGF1, AKAP7, GATM,
KIF2C, KIF20A, B4GALT5, TMPO, MYCL, NEK2, ADH1B, KIF18B, CYP3A5, MYD88, EREG, FABP4, PCNA, PTCH1, PPP1R1A, SOX11, FGFR3, RGS2, ACSL1, LAMC1, SHQ1, HOXA5, MYB, TGM2, CNN3,
KANK1, KDM1A, HMMR, STMN1, NPTN, TUBB6, PCF11, CKAP2, ARHGDIB, SPARC, SRSF1, TOX3, FBLN1, DBI, CYB5A, TLR4, ELK3, TMEM177, TACC3, MGP, DCK, SERPINB9, CDC25A, SPDL1, PSME3,
CTSH, ALDH1A3, ACP6, CAND1, PTGER3, DPYSL3, EXOSC4, IL1RAP, CFI, AOC3, MREG, GINS1, IGSF3, DEFB1, AGT, LAMB1, BUB1, NR2F2, ATP10D, CCNF, GZMB, RRS1, TKTL1, APOH, PLSCR4,
IRF8, HBB, ADIPOQ, NDN, C1RL, PEG10, ZNF512B, MYBL1, FAM3C, PCTP, SUPT16H, WDR82, NT5DC2, CYP4B1, NAT1, DTX4, CENPB, ADAM10, RGS13, CKB, NCAPH, TCF4, CILP, SUV39H1

Gene set: KU-C104337
